# BRD-A34891365

Organism: Homo sapiens
Source: Harmonizome dataset LINCS L1000 CMAP Chemical Perturbation Consensus Signatures
Set type: small molecule perturbation
Association: gene-small molecule associations by differential expression of gene following small molecule perturbation
Measurement: gene expression by L1000 assay

Increased expression (302):
EIF2D, LHPP, UBE2D4, SIRT5, FADD, ATRAID, SURF1, PREB, RAD51B, ABHD14A, ZNF785, GOLPH3L, GTPBP8, RMND5B, RWDD2B, MRPL52, COX11, MRPL49, PUS7L, STX8, PIGV, FMO5, EMC6, MAP2K5, NSL1,
LGALS2, QPRT, DET1, METTL22, SMARCAL1, ARL2, TLR5, ANGEL2, ST20, TACO1, RITA1, ZNF232, LYRM4, LINC00339, PCGF1, PRKAA2, FAHD2A, TTBK2, HAX1, FICD, GATD3, ZNF576, AP5S1, CNGA3, SCRN3,
UROS, IFT46, MEA1, NDUFAF5, TTC31, CYP7A1, POP5, TXNDC15, NR1H3, ECSIT, ING3, ADAM7, SCNM1, ZBED8, OXSM, PTCD2, POP7, ZCCHC4, ENOX2, TIMM8A, TIMM10, SRPRB, RBM12B, ARHGAP22, FBXL15,
METTL18, HDHD3, COMMD4, MRPS18C, PTTG3P, GEMIN8, GPR65, MRPL46, TMEM186, COA3, THPO, FARS2, NPRL2, HMGCL, CPB1, LDAF1, DCAF17, TTI2, BRINP2, CZIB, SETMAR, ACP6, GPN1, MPI, CEP295,
RPH3AL, ASB13, DUSP22, NIF3L1, PCYT1B, PNLIPRP2, SCGN, CCRL2, THYN1, NR1D2, RPA3, GEMIN6, TMEM115, SCO2, RNF187, ODAM, SLC37A4, ATOX1, IFT27, SLC25A38, SNRNP25, STK16, ZMYM6, RRAGB, SUCLG1,
ZMAT5, PPP1R11, FXN, USP21, NFU1, CYP20A1, GNPAT, APIP, MLLT11, GALNT6, SPRYD7, SULT1C2, WDR25, RNASEH2A, CRISP1, MRPL48, MAP3K7CL, ZNF639, BANF1, TARBP2, RAD51D, MRPS11, SGF29, MKKS, SCAND1,
TAS2R9, TUBD1, MLX, MAP3K20, SSR2, ANKRD49, MGMT, C9orf40, OXLD1, HMGN5, GPR32, MBNL3, HPGDS, MAGIX, RDH14, UNC50, RERGL, CCDC106, TMEM187, MRPS27, DHRS7B, ACTMAP, ARF3, CAPG, OCEL1,
MOCS2, DCLRE1B, UPK3A, MCUR1, TMEM106C, EIF4EBP1, CREB3, RNASEH2B, GCHFR, ZNF155, DNAJC12, ACOT8, PRKAB2, ETV2, LAGE3, PFDN1, MGAT4A, PQBP1, MYH1, NABP2, SRRD, CCDC51, RIN2, ZNF484, CLCN4,
FMO4, CAMLG, C10orf88, LOC730101, RNF220, GNA12, PLEKHA5, CRBN, C12orf43, FAM114A2, THAP7, ARB2A, PRPSAP2, KAT8, UQCRC1, PTPN4, COMMD9, DDC, WASHC3, GSTO1, TFEC, EMC9, TTLL1, HOXA7, TMEM214,
JMJD4, GOLGA1, MAPKAPK5-AS1, GPR39, CC2D2B, PIK3IP1, CAMKK2, PITX2, COG2, SDR39U1, NDUFB7, MORC1, CSN3, NSMCE4A, TCEAL1, CSTF2, SLC27A2, VIPAS39, AP3S2, ETAA1, RPL23AP7, H2BC15, DRG2, NTHL1, TMEM184C,
ARMCX6, TXN2, PTTG1, CSTA, NUP37, JTB, LPAR4, DERL2, CENPM, ZNF571, LIPT1, PKIG, NIBAN1, BCS1L, ICAM2, CDKN2C, IGSF6, CUTA, HDAC6, WDCP, DNAJC28, TCTA, FPGT, ERAL1, ZNF254,
TADA3, FLRT2, RPP30, ECM2, NBAS, SCLY, BORCS6, PSRC1, DRC8, MACROD1, SEMG2, FAM3A, POLR2C, CCDC88C, SNX17, PAX6, MPG, MLST8, TAS2R10, SULT1A1, SLC15A2, NHEJ1, DDO, HCRTR2, PDLIM1,
ING4, PCK2

Decreased expression (201):
BAZ1A, MCM2, KLF6, CCNA2, GNL2, CCT2, CCND3, JUN, RUNX3, DHX9, PER2, EPPK1, PLAGL1, IGSF3, COLEC12, NOLC1, EIF4H, EGR3, YTHDF2, CHERP, INHBA, NLRP2, IGF2R, SMARCA5, CHSY1,
SMARCC1, BNIP2, NASP, CDK2, KHDRBS1, ZC3H13, ELF1, PDGFB, LRRFIP1, SON, ASAP1, VAMP7, TCERG1, KLF10, TMEM87A, RGCC, FNBP4, CD200, NOTCH4, ADAM20, MDH2, API5, EMP1, YWHAB, SEC24B,
SFRP1, MAB21L4, GDF15, CEP170B, ZNF654, CD81, AKAP12, HECA, EPHA2, SERPINE1, SNRK, PTPN12, IL1RAP, OVOL1, ANKS1A, ZNF217, ZFP36, U2SURP, SEC62, DNAJC2, LAMB1, IER3, DRD5, LEF1, ATP1B1,
KLK8, CDH5, TJP1, IMPDH1, PRKDC, AKAP11, EPB41L2, PHLDA2, ZDHHC13, TACSTD2, SMC4, EGR2, CLIC4, WWTR1, NECTIN2, LAMA4, WIZ, HNRNPDL, STAT3, RPS26, JPT2, TARS1, PABPC3, RND3, MCL1,
ZIM2, KCNA4, MMP19, SEC23IP, IFI16, RBM26, DOCK6, SEC14L1, EDN1, MYC, GABBR1, HLA-B, ZNF106, LRRC8E, CDC5L, DDX5, AKAP17A, WDR26, UBAP2L, STOM, WASF2, ISYNA1, KLK10, F2RL1, UBR5,
COBL, RIPK4, DHX38, SCARB1, INHBB, FAT4, HNRNPR, SF3B1, TCF12, DDX21, HIP1, TGM5, POLR1C, TPR, PGRMC1, BRD4, SOX17, PLAU, TNPO3, CLK2, SERINC1, BUB1B, ZNF778, TMEM40, MICAL3,
PADI3, HNRNPH1, YES1, LIF, SEMA4D, APP, FOSB, IRF4, SEMA3A, CPNE7, REC8, EFNA5, MRTFA, PPRC1, CDKN1A, SPAG1, RBM25, RCOR1, HLX, MGLL, LRIG1, ULBP2, FOS, SPARC, ELOVL5,
MAGEA12, RASAL1, NXF2, RANBP9, DCT, ELF3, CLDN17, CCN2, PTGS1, PDCD11, PELI1, CCL2, DAPP1, KDSR, POTEKP, PZP, ADAM9, BICD2, CTNNAL1, PTAFR, RPGR, RSRC2, SLURP1, DRC11, BAHD1,
ITGB7
